LAMA2_Deficiency_GDS1778_747_mouse_Diaphragm (from dystrophia muscularis -dy/dy- mouse model)
Mus musculus (genes given as human orthologs), Harmonizome dataset GEO Signatures of Differentially Expressed Genes for Gene Perturbations

Study: GDS1778
Link: http://www.ncbi.nlm.nih.gov/geo/query/acc.cgi?acc=GDS1778
Set type: gene perturbation
Association: gene-gene associations by differential expression of gene A following perturbation of gene B
Measurement: gene expression by microarray

Increased expression (296):
PHF10, FBLN7, KLRD1, SULT1B1, GCNT3, RNF144A, SYNGR2, SPG21, GJB3, GGPS1, STAT6, HPX, AVPR1B, GPNMB, GPSM2, MAT1A, PXK, TMOD1, APOA2, APOA1, TSPAN7, CD40LG, MYOG, NAIP, PRDX5,
CYP4B1, LGALS3, SH3GLB2, ENY2, FCER1G, TNC, CHRNG, RHOH, PEX14, ZFP30, MTFMT, CORO1A, BIRC5, UFSP2, GMIP, LAMTOR2, FBXL15, DPF1, EIF5, TAC1, SAC3D1, CCDC88C, NDUFA7, GABRR2, NDST2,
PDCD1, DUOXA1, SCAMP2, DBT, CPSF1, SUB1, H19, ITPA, MYMK, MATN2, COPE, ALPG, CENPA, GRHPR, ASL, SSR2, INSM1, NAPSA, SLC34A2, GFRA3, AGFG2, DKK3, AHSG, PELO, RSAD2,
NAGA, HNF1A, PLEKHH1, MRC2, NRG4, IGSF6, SWSAP1, GINS4, TSPO2, DEPDC1, MED31, MKI67, PINK1, NEDD8, SYNPR, HEBP1, ANKRD33B, SLC7A5, ABCA4, GNAT2, LUM, C1QTNF3, LARGE1, SLAMF9, ZNF395,
CACNG1, TNFSF13B, FBXO42, CPNE2, ZNF443, POSTN, SARDH, SLC17A2, NEK1, NF1, CTSS, ITGA8, ADARB2, MAPK7, SHCBP1, MYH3, APOM, ITIH4, MCM6, NRCAM, HLTF, NOX4, HIPK1, MYO1H, DNAJC4,
TUBB6, F7, PFDN6, GPR84, RS1, MAL2, GNMT, SNRPA1, SOX21, METTL3, CDHR1, PSTPIP1, MYH8, TFF1, CPN2, ANKRD2, NEFL, CCN4, SLC27A2, GTSF1L, IL3RA, PUM2, ITIH2, VAMP3, TSN,
MFAP4, LPXN, PRNP, CSRP1, CALHM5, DUSP2, NEUROG2, FGG, YARS1, PRKCI, ALDH3A1, PAPPA, PSCA, RBM3, SRPK3, ARG1, DCLRE1B, RORB, DAPK2, UCN2, FAM111A, CHRNA7, TIMP1, GC, ATP4B,
HOXD11, SLC25A46, LOXL4, ALB, SLC2A8, FBXL8, CD109, DSP, UBE2K, MPEG1, ANKRD1, ROS1, FEZF2, CNBP, HOXD13, KCNC4, HAO2, SLC4A3, B3GALT4, SAV1, UBA7, GRK6, SRR, OR13J1, VANGL2,
UCN, S100A3, SLC15A3, GPR65, PTRH2, PRC1, YWHAQ, MYBPH, NSG1, CCL22, ATP1A3, LAG3, HLA-DRB5, MMP12, SH3BP2, CD48, RAB33A, ASTN2, ZC3H14, DES, SCN3A, P2RY6, THBS4, CCNG2, S100A4,
DLGAP5, ALG12, PLA2G2F, ZPBP, CKS2, VAT1, RUNX3, SEH1L, COX5A, FGB, ITGB7, ATP8A1, PCDH8, PBRM1, PTTG1, SPP1, ABO, TMOD3, GABRR1, MYF6, OLR1, PINX1, RAB20, KNG1, SRPX2,
GPR34, ARHGAP31, DCUN1D5, NCKAP1L, SEC14L4, SPNS2, RRS1, CHRNA1, SKA2, PBXIP1, ADGRF1, NR2C1, GPATCH4, SLC41A2, IL12RB1, PRRX2, HKDC1, APOC4, NDEL1, GINM1, AKR1C4, ABHD4, SGSM3, CXCL6, MEF2C,
PHETA2, SCLY, SLBP, TCF12, LRRC46, CNOT6, H1-6, SLC43A3, MATN4, GLI2, BLOC1S3, TEX14, NRK, EMB, CHDH, CARNS1, SLC10A2, E2F8, NAPG, TACSTD2, DENND5A

Decreased expression (177):
ZAP70, QSOX1, UCP1, KEAP1, ACER1, BDKRB2, EEFSEC, NR6A1, UBE2O, ACACB, DMD, TARBP2, HBE1, SIX5, RNPEPL1, DMBT1, LRRC8C, MAX, NEFH, HES2, TM2D1, MNS1, AICDA, FAM227B, CRYBA4,
CFAP91, SRP19, SLC7A11, GOLT1A, HORMAD1, HHIP, DDX60, UBE2L6, SSTR1, CTNNBL1, RYR1, TSNAX, ERAS, INSL6, ESRRG, RTTN, TRPC6, IRS2, BHLHE23, BRWD3, DHX30, KDM2B, IL6ST, ADCY8, PDE12,
NMD3, POLB, ADIPOR1, NPFF, STAC, PTPRU, TREM1, CNTN4, ALDH2, MEF2B, CD207, SIGLEC8, CCNA1, CLP1, KCNJ4, CACNA1D, CAMK2A, OR5D16, GAL3ST1, MGMT, GRTP1, DHDDS, GRB14, SLC1A5, STAC2,
GUCY2C, MKRN3, MRPL33, AKAP4, MRPS21, RPN1, BAK1, OAF, MYO10, NARS1, SSBP2, LAMA2, MAPK12, POU4F3, MC1R, UBAP2, RAB24, BARX2, SRP14, RNF14, ENTPD6, RABAC1, BTG4, SEZ6L, CCDC175,
VHL, TRMT10B, RPLP0, SPOCK3, GSTM4, UBAP1, SARAF, KCNE2, VPS13C, SMARCA5, PCDHB5, NGF, GLMN, THAP4, BTC, CIAO2A, KRIT1, NEK8, SLC46A2, PPP2CA, CEP95, TAF13, RXRG, SOBP, IGFALS,
MTREX, TNFSF10, RBM42, SNAPC5, SEMA7A, NEUROD6, TVP23A, FKTN, SCG5, SHOX2, POFUT2, UTP20, ITGB1, ZFP42, LEAP2, WIF1, PHACTR2, ABCF1, CRYGB, CXCL10, PLS1, ASB15, TBCE, CABP7, LUC7L3,
FLT3, IPO7, AXIN1, USH1C, NRIP2, CADPS, CXCR3, TRIM3, RNF41, HRH4, KIF18A, CDR2, SNX3, BTF3L4, CIRSR, TAB1, MRPS24, TMC6, CBLN3, TECR, TRMT5, PCDH1, HEY2, NGDN, COL4A3,
HNF4A, CRADD
